# FAM120AOS

Organism: Homo sapiens
Source: Harmonizome dataset CM4AI KOLF21J CRISPRi Gene Perturbation Atlas
Set type: gene perturbation
Association: gene-gene perturbation associations by differential expression of gene A following perturbation of gene B
Measurement: gene expression by RNA-seq

family with sequence similarity 120A opposite strand.  (NCBI Entrez Gene Database, 158293)

Increased expression (178):
GALP, TM4SF20, IRAK1, PKP1, RAX, DNASE1L2, ROBO1, NR1H4, LRRD1, LILRA4, CD274, TCP11L2, NDUFS7, ACTRT1, OR2A1, LIPK, EDAR, P4HA1, FFAR4, FGF6, DDX53, CLCF1, FAM9B, OR56A5, LOC105378220,
MAS1, VSX1, C1orf141, RFPL3, SP7, SCNN1G, PLCH2, MBD3L1, KCNJ9, HBA1, ERVFRD-1, FCER2, ANXA13, SPRR2E, SPRR2F, HOXC13, CLDN14, AVPR1A, CCDC9B, ASDURF, TMEM275, MAB21L4, CCDC187, ELOA2, NFILZ,
DDX59-AS1, TEKTL1, OR56B2, ACKR5, PDF, IQCF1, CBLN3, AMHR2, PTP4A1, PDE1B, SLAMF1, APOBEC1, SLC9A3, LRRC70, PNPLA1, GDF9, CSAG2, LY6K, LY6H, TTR, RDH8, OR1C1, LOC122455340, TRIML1, SEC14L3,
ISL2, IL40, CCL17, CLEC4D, CPA4, TRADD, GLT1D1, WFDC6, CYP1A1, CYP1A2, ADAMDEC1, AQP7, SYNE3, POF1B, IGFBP7, ZSCAN4, TIPE2, RGCC, SFTA2, ETV3L, KCNA2, FOXF2, LRRC25, DLX1, B4GALNT2,
SIGLEC15, C7orf33, ZC3H12D, SLC17A8, ARL13A, SLC4A1, BSPH1, KCNV1, GP5, FOXS1, ZNF366, CHRDL2, PADI6, CROCC2, TCF21, ADRA1B, KIF4B, PSORS1C1, MMP3, DUOXA1, CLCA4, HHIPL2, ONECUT3, SLC34A3, ZP1,
ANXA1, TBPL2, PGM5, STOML3, TAS2R46, IRF2-DT, MBD2, SRXN1, NAMPT, NDUFS8, DXO, CLTA, VSIG1, FBXO40, IGFBP4, YBX3, BCL2, TENM1, RHOD, AFG2A, USP20, UBE2E2, CRYBG3, CYB561D1, AEBP2,
PAK1, PHLPP1, NPC2, TUBB2B, CD248, CCSER1, ANKRD34B, ZFAND4, POLR2A, PPP6R1, ARHGEF40, PRPS2, RBM3, SLC39A7, CHD2, TOP2A, GPRC5C, FAM174B, IL4I1, EGFL8, SERPINE1, NDFIP2, IFNAR1, ATP23, KLK10,
TRAF2, CETN3, RAPGEF5

Decreased expression (100):
LOC124903233, COX4I1, SPRED3, ACTG2, FAM120A, KIAA2012, ZNF354B, ITGB1BP2, CLK4, BOLL, HIF1AN, TBC1D1, C11orf42, HLA-F, IDO1, CD82, GPR179, PADI1, HAS1, SDSL, FOXP3, TMPRSS4, TMOD4, ALDH8A1, SLC22A7,
GOLGA6L4, FPR1, SLC45A2, PRRT4, SERPINA11, GJB5, LRG1, CFAP45, PTGS2, ZEB2, ERVV-2, RIIAD1, LCT, DES, PTPRQ, ARR3, RBCK1, PIERCE2, PEX12, ITGA6, SBF2, DUSP9, EFNB2, MIEF1, LYAR,
RECQL5, EIF3I, ARL6IP5, CLSPN, KCTD11, SPRTN, G2E3, VCP, FOXO3B, VWDE, GSPT2, APC, TMCC2, WARS2, SMCHD1, DRP2, MYLK4, GOLGA8H, EMSY, ASXL1, EMILIN1, CREM, ZDHHC17, IFI16, CALR3,
PRPF8, DNAJB14, DDX10, ZNF629, SLC22A31, WNK3, MAMLD1, CORIN, DRC10, ZNF513, TATDN2, NOP2, TRAF3, TPM3, CFAP126, KCNJ11, TSPAN5, GNLY, PDCD6IP, UBQLN2, GBGT1, MCCC2, HOMER1, SELENOO, AMZ2
